# SA-1939945

Organism: Homo sapiens
Source: Enrichr library LINCS L1000 Chem Pert Consensus Sigs
Set type: genes differentially expressed after treatment with a drug or compound
Resource: https://maayanlab.cloud/sigcom-lincs/#/Download

Up-regulated or higher (242):
ABLIM1, ACACA, ACLY, ACP6, AFF1, AGA, AGR2, AHNAK2, AKAP11, AKR1B1, AKR1B10, AKR1C3, ALDH1A1, AMACR, ANOS1, APLP2, ARHGEF3, ARMCX5, ASF1A, ASPH, ATP10D, ATP8A1, ATRN, AXL, BCLAF1,
BMI1, BTBD3, C1QTNF3, CACNA1D, CADM1, CCL2, CCN1, CD52, CDC25B, CDCA4, CDK19, CENPU, CHEK1, CHN1, CHRNA3, CIAO3, CLCA2, CLDN1, CLIC4, CNTN1, COBLL1, COL4A5, COL7A1, COMMD3, COMT,
CPA3, CPB1, CREB3L2, CRYBG1, CST6, CSTA, CTNNA2, CTSC, CTSZ, CXCL14, CYP20A1, DACH1, DCK, DEPTOR, DIO2, DKK1, DKK3, DLG1, DNAJB2, DNAJC10, DNAJC12, DNMT1, DOCK4, DOCK9, EAF2,
EFR3A, ERVMER34-1, FADS2, FAM111A, FBN2, FLRT3, FMR1, FN1, FNDC3A, GADD45B, GGNBP2, GNAI1, GNAS, GNG11, GPATCH8, HDAC4, HGD, HLA-DMB, HMGB1, HNRNPA1, HOPX, HOXC6, HPGD, HS3ST2, IDI1,
IDS, IFT20, IL13RA2, ITGA3, ITGAE, ITGAV, ITGB6, JAG1, KBTBD11, KCNJ15, KIF16B, KRT10, KRT6A, KRT7, LAMA5, LAMC2, LAMP2, LAMP5, LGR4, LMO3, LPIN1, LRIG1, LRP4, LSM5, LXN,
MAF, MAP7, MARF1, MCOLN1, MFNG, MFSD6, MICALL1, MORC4, MOXD1, MSL1, MSN, MTMR11, MYO1B, MYO1D, NAV2, NDFIP1, NDNF, NEDD4, NFATC3, NME4, NPIPA1, NPY, NR0B1, NR3C1, NTM,
NUPR1, PAK1, PARP2, PCGF2, PCLO, PDGFC, PEG10, PGGHG, PID1, PIK3IP1, PILRB, PIP4K2B, PLA2G15, PLAU, PON2, PRKDC, PSMB3, PTPN13, PTPRM, PTPRZ1, QPCT, RAB32, RAB38, RAB3B, RABEP2,
RAD51AP1, RANBP2, RAPGEF5, RASA4, RBKS, RDH11, REXO2, RIN2, RNF128, RPL10, RPL36, RPS6KA2, RRM2, S100A2, S100A8, SC5D, SCARB2, SCD, SEMA3C, SFRP1, SFTPA2, SFTPB, SFTPC, SHC1, SHTN1,
SLC33A1, SLC47A1, SMPDL3A, SORL1, SPOCK1, SPRR1B, SRC, ST7, STK26, STX1A, STXBP2, SYCP2, SYNE1, SYNE2, TACC2, TACSTD2, TBX3, TCF4, TCIM, TFCP2, TGFBI, TGM2, TIA1, TLE4, TMEM100,
TMEM204, TMEM45A, TNC, TOX3, TPSAB1, TPSB2, TSPAN7, TXNDC9, UBR4, UPF2, VIM, VLDLR, VPS28, ZDHHC11, ZDHHC6, ZFP36L2, ZFYVE26

Down-regulated or lower (245):
TTN, CA2, ISYNA1, SLN, COL6A3, ID4, TNNT1, FKBP1B, SLC14A1, PTGER4, MXI1, TMT1A, TWIST1, CLDN7, CLU, LGALS3, PSRC1, ZFPM2, SCGB2A1, LY6E, CRISP3, VCAM1, GSK3B, GMPR, RTN2,
LAPTM4B, CCNB1, HP, HNRNPL, PEG3, CP, TMEM176A, IGFBP2, U2AF1, FMOD, KLK10, LYPLA1, FPR1, NFKB2, FAM107A, DSP, POSTN, ANXA11, KLK13, KLF9, IVNS1ABP, SLAMF7, ISG15, CCL4, SLC2A3,
SERPINA1, TFPI, OGN, TFF3, CD86, KCNQ1, SOX17, ACTG2, SPARCL1, TMEM176B, OLFM4, USP14, CYC1, WT1, PLBD1, IFRD2, MICB, PPA1, MAGEA3, HMGCS2, DHRS7B, GCH1, CRISPLD2, SLC43A3, PUF60,
C5, EREG, APOBEC3G, SCGB1D2, GPRC5A, ADORA2B, IFI27, RABGAP1, ELF3, MYBPC1, CAV1, CYBA, RHOBTB3, MCUR1, PADI2, ZIC1, TFF1, TNFAIP6, FGL2, LCN2, TNIP1, CDA, CRP, CEACAM5, CXCL3,
PLA2G2A, KRT23, CYCS, RAB14, ZDHHC4, ADIRF, MME, PRMT1, PRKAR2B, ITGAM, PIP, PFKFB3, VTCN1, SCGB2A2, TEX10, DPYSL2, ITM2A, ATP2A3, FTH1, CX3CR1, MYBPC2, LITAF, TF, EIF1AY, ACTA2,
MDK, FCGBP, MAP3K8, ALB, KRAS, CDH1, KCTD12, SLPI, LPL, UBE2S, PODXL, NR4A3, PTX3, AK4, PHLDA1, PDLIM3, KLK7, IL1R2, GPX3, IFITM3, SLC12A2, PRPF4, BCL6, LGMN, IFITM2,
PHC2, PDE4B, IGFBP1, RBM47, EPHX1, KRT19, GABRP, LEPR, MPPED2, MUC16, CSRP3, DUSP2, CHI3L1, CXCL12, KRT14, LTF, LYN, MAGEA6, CSRP2, EIF5A, SELENBP1, TLR4, INHBB, DHRS2, SLC2A10,
MUC2, CTBS, TNFRSF1B, PVALB, DHRS3, KLK11, GALNT1, CRABP1, B4GALT5, S100P, CHST2, JMJD6, CFH, ENPP2, IL10RB, MT1E, LBP, PTGER2, WFDC2, USP13, MVP, SCNN1A, FOLR1, ADM, PDE4A,
MMP12, PELI1, CBS, G0S2, CHST15, PENK, TTYH1, SCUBE2, AOC1, DYRK3, TES, ACTC1, RAB11FIP1, ADD3, CDC20, CAPN2, RPA3, GAMT, CRYAB, AQP9, ATP2B2, PGAM1, MECOM, AREG, CLTB,
XPNPEP1, PNMA2, EHBP1L1, APOB, CLIC3, NMU, ATP1A1, CTNNB1, RIDA, PTTG1IP, CD14, RAB29, ZNF91, RPIA, ICAM1, AZGP1, ANXA6, IGF2BP3, LGALS4, CLIC1
